# LJP005 HS578T 3H-GSK-1059615-10

Organism: Homo sapiens
Source: Enrichr library LINCS L1000 Chem Pert
Set type: genes differentially expressed after treatment with a drug or compound
Resource: https://clue.io/

Up-regulated or higher (45):
- ABCA8 (ATP binding cassette subfamily A member 8)
- AOC1 (amine oxidase copper containing 1)
- APOD (apolipoprotein D)
- ASS1 (argininosuccinate synthase 1)
- CA12 (carbonic anhydrase 12)
- CGA (glycoprotein hormones, alpha polypeptide)
- CHI3L1 (chitinase 3 like 1)
- CPSF1 (cleavage and polyadenylation specific factor 1)
- CTSK (cathepsin K)
- DCN (decorin)
- DKFZP586I1420 (uncharacterized protein DKFZp586I1420)
- DNAJC12 (DnaJ heat shock protein family (Hsp40) member C12)
- ENPP2 (ectonucleotide pyrophosphatase/phosphodiesterase 2)
- FCGBP (Fc gamma binding protein)
- FN1 (fibronectin 1)
- FOLR1 (folate receptor alpha)
- GDF15 (growth differentiation factor 15)
- GOLGA8A (golgin A8 family member A)
- ITM2A (integral membrane protein 2A)
- KLHL21 (kelch like family member 21)
- KRT17 (keratin 17)
- LAMA3 (laminin subunit alpha 3)
- LAMP5 (lysosome associated membrane protein 5)
- MTSS1 (MTSS I-BAR domain containing 1)
- MUC5B (mucin 5B, oligomeric mucus/gel-forming)
- N4BP2L2 (NEDD4 binding protein 2 like 2)
- NDRG1 (N-myc downstream regulated 1)
- NFIL3 (nuclear factor, interleukin 3 regulated)
- OSBPL3 (oxysterol binding protein like 3)
- PLA2G2A (phospholipase A2 group IIA)
- PLTP (phospholipid transfer protein)
- PTCH1 (patched 1)
- PTGER4 (prostaglandin E receptor 4)
- PTN (pleiotrophin)
- RGS1 (regulator of G protein signaling 1)
- SATB2 (SATB homeobox 2)
- SERPINF1 (serpin family F member 1)
- SOX4 (SRY-box transcription factor 4)
- SPP1 (secreted phosphoprotein 1)
- SRGN (serglycin)
- STX1A (syntaxin 1A)
- SULT1C2 (sulfotransferase family 1C member 2)
- TFF1 (trefoil factor 1)
- TGFBR3 (transforming growth factor beta receptor 3)
- TNC (tenascin C)

Down-regulated or lower (39):
ALOX5, ANXA3, APP, AQP9, ARHGDIB, ARL4C, ASPH, BASP1, CD59, CD81, CDC25A, CDC42, COL1A2, CREB1, CSRP2, CTSZ, ECM1, EIF5A, ERO1A, FABP6, FKBP14, FSTL1, GRB7, GSTT1, H4C3,
HSPA1A, LMO2, MSMO1, PFKFB3, PHLDA1, RGCC, S100A12, SERPINB9, SLC7A5, SPARC, TACSTD2, TNS1, YWHAB, YWHAE
